Organism: Homo sapiens
Source: KEA3, L1000FWD kinase drug targets library
Content: genes that change under drugs that target the kinase (L1000)

Genes (474):
ABCA3, ABLIM1, ACKR3, ACSL4, ADD3, AHNAK2, AKR1B10, ALDH1A3, ALDH2, AMFR, AMIGO2, ANOS1, ANXA6, ARHGDIB, ARHGEF2, ATF3, ATF4, ATM, ATP1A2, AUTS2, BAG3, BCL11A, BCL3, BCL6, BEX3,
BHLHE41, BIRC3, BNIP3L, BPIFA1, BTG2, C7, CA1, CADM1, CALD1, CALHM2, CASP7, CAVIN3, CBFB, CCL19, CCL20, CCN1, CCND2, CCNE2, CD2, CD44, CD83, CD8A, CDC42BPA, CDH11, CDKN2A,
CDKN3, CEACAM1, CEACAM5, CEACAM6, CEBPD, CELF2, CELSR2, CES1, CFLAR, CKLF, CLCA4, CLEC11A, CLEC2B, CLIC3, CLIC4, CLTC, COASY, COL11A1, COL15A1, COL1A2, COL3A1, COL4A5, COL4A6, COL6A3, COLEC12,
COMT, COX17, CPA3, CPB1, CRABP1, CRCT1, CRYAB, CSRP1, CSRP2, CST1, CTSC, CXCL14, CXCL2, CXCL3, CXCL5, CXCL8, CXCL9, CYFIP2, CYP1A1, CYP1B1, CYP4B1, DCK, DCN, DDIT4, DEPTOR,
DHDDS, DHRS2, DIRAS3, DKK1, DLK1, DNAJB2, DSG1, DSG3, DSP, DTNA, DUSP22, DUSP3, DUSP5, DYNC1LI2, EED, EEF1E1, EFHD1, EFNB2, EGFL6, EGR1, EHD3, EIF4G1, ELP1, EML1, EMP1,
ENC1, ENPP2, EPCAM, EVI2A, F13A1, FABP7, FADD, FAM107A, FAM162A, FASTKD5, FCER1A, FCGR2A, FDFT1, FHL1, FLRT2, FMOD, FOSB, FST, FXYD6, FZD2, G0S2, GABRP, GADD45B, GAS1, GATA3,
GATAD1, GDE1, GGT1, GGTLC1, GJA1, GMDS, GNG10, GNL3L, GNLY, GPC4, GPD1L, GPNMB, GPX2, GRHPR, GRWD1, GSTK1, GULP1, GUSBP3, GZMA, GZMB, GZMH, GZMK, HBEGF, HEPH, HERPUD1,
HES1, HK1, HLA-B, HLA-C, HLA-DQA1, HLA-DQB1, HLA-F, HMGCS1, HMGN4, HOXA5, HOXB7, HPGD, HSD17B6, HSPA1A, HSPA6, HSPB8, HTRA1, ICAM1, ICMT, ID1, ID2, ID4, IER3, IER5, IFITM1,
IFITM2, IFITM3, IFNGR1, IGFBP6, IKBKE, IL32, IL6, IL6ST, IMPA2, IPO7, IRAK3, IRF1, IRS2, ISCA1, ISYNA1, ITGA6, ITGB3BP, ITGB4, JAG1, JAM3, JUN, KANK1, KLF6, KLK10, KLK5,
KLK6, KLK7, KLRK1, KMO, KRT14, KRT16, KRT19, KRT6A, KRT6B, KRT7, KYNU, L1CAM, LAMB3, LAMP3, LAPTM4B, LAPTM5, LCP1, LDOC1, LEPROTL1, LIMCH1, LPAR6, LPL, LXN, LYZ, MAF,
MAGEA3, MAGEA6, MAN1A1, MAOA, MAOB, MAPKAPK5, MAPT, MARCHF6, MARCKS, MCCC1, MCF2L, MCUB, MEAF6, MECOM, MED13L, MEF2C, METRN, MGLL, MICAL2, MRPS30, MS4A12, MSLN, MSMB, MT1M, MTCL1,
MUC4, MXRA7, MYBPC1, MYO10, NAMPT, NBPF10, NDRG1, NDUFB2, NELL2, NEMP1, NFKB2, NFKBIA, NGRN, NIBAN1, NOTCH2NLA, NPTX2, NR4A1, NRCAM, NRGN, NRN1, NRP1, NSG1, NTRK2, NTS, NUDCD3,
OBSL1, OLFML2A, OPTN, OSBPL10, P2RY13, PADI2, PAN2, PAPSS2, PARP2, PCMTD2, PDGFD, PDGFRA, PDHB, PDP1, PDXK, PEA15, PEG3, PF4, PGAM1, PI3, PITPNC1, PITX1, PLA2G4C, PLAC8, PLAGL1,
PLAT, PLEKHB2, PLK2, PLPP3, PMP2, POLG2, POLR2L, PPFIA1, PPP2R5C, PRKACB, PROCR, PROS1, PRSS2, PRSS3, PSMB8, PSMB9, PSMD2, PTGS1, PTP4A1, PTTG1, PTX3, PXDN, RAB40B, RAB4A, RAB8A,
RAD51C, RASSF4, RBKS, RECK, REEP5, RELB, RFTN1, RGS4, RHOBTB1, RHOBTB3, RND3, RNF130, RPL36, RPL39L, RPS26, RRAD, RRAGD, S100A2, S100A7, S100A9, S100P, SCGB1A1, SCGB1D2, SCGB2A1, SCGB2A2,
SDC4, SEC22B, SEL1L, SELENOP, SERPINA3, SERPINE2, SERPINF1, SERTAD2, SET, SFN, SFTPA2, SFTPB, SLC16A1, SLC17A9, SLC1A1, SLC26A3, SLC2A6, SLC43A3, SLC5A6, SLC6A8, SLC75A1, SOCS1, SOCS3, SOD2, SPAG9,
SPARCL1, SPATS2L, SPEN, SPRR1A, SPRR1B, SPRR2B, SQLE, SRPX, SSX2IP, STEAP3, STOM, SUB1, SYNCRIP, SYPL1, SYT1, TACSTD2, TAP1, TCAF1, TCEAL9, TCN1, TECR, TEX261, TF, TGFB1, TGFBR2,
TGM2, THBS1, THBS2, THY1, TIMM9, TLR4, TMEM100, TMEM176A, TMEM176B, TMEM255A, TNFAIP2, TNFAIP3, TNFSF10, TNIP1, TNNT1, TNS3, TOX3, TPBG, TPM2, TPM4, TPSAB1, TPSB2, TRAF1, TRIB3, TRIL,
TRIP6, TSPAN3, TUBB2B, TUSC3, TWSG1, TXNDC9, TXNIP, UBE2S, UCHL1, UGDH, VAMP2, VDAC1, VGF, VOPP1, VSNL1, XCL1, YWHAE, YWHAZ, ZBTB18, ZG16, ZIC1, ZNF586, ZNF652, ZNF91

Set: ABL1.KIT CPC014 HEPG2 6H:BRD-K81528515-001-03-9:10
